BRD-K94862255
Homo sapiens, Harmonizome dataset LINCS L1000 CMAP Chemical Perturbation Consensus Signatures

Set type: small molecule perturbation
Association: gene-small molecule associations by differential expression of gene following small molecule perturbation
Measurement: gene expression by L1000 assay

Increased expression (264):
ATF5, SLC11A2, RPL22, EGOT, EPHX3, FBXL7, RPS27A, CNDP2, LRIG1, ALOX5, MOCOS, PMEL, ITK, DYNC2H1, CHIA, SCAF4, TUBB1, EML3, FGFR3, ANKRD28, CSF2RB, TPSAB1, AVPI1, KLRD1, CD320,
KLRB1, COBL, FAM111A, LGALS8, AKR7A2, FCER1A, MCM5, MLANA, DPEP3, FOXO3, SCTR, NOTCH2NLA, EVL, PATJ, C1QTNF3, PLEKHA5, MRPL40, SMIM14, NDE1, KCNMB3, VDAC1, SERTAD3, REPS1, NPHP4, NPAT,
RELB, ZNF467, USP4, CDK5RAP1, LAMA1, CLEC4A, SLC38A6, GRM5, ADAM8, ATM, CD160, SEMA4A, CNNM4, TRIM48, HGSNAT, DYNLRB1, DCLK2, EBLN2, EXPH5, CDC16, COCH, G3BP1, CENPU, TMEM97, SLC24A1,
BCL2A1, ARPC2, ADPGK, FBRS, LDOC1, MAK, NR3C1, ZNF37BP, RGS9, AFP, PPBP, MAP3K8, KIN, RAPSN, BARD1, EVC, PBX1, SMO, DROSHA, SCUBE2, ALOX15B, SYTL2, TBL1X, SLC68A1, FOXN1,
ABI3BP, BIRC3, KIF13A, SETD1A, H2BC13, BMP2K, FCGR3B, SULT1E1, RPS15A, SERF2, BEST1, DCTD, MON2, TNFAIP2, TYR, ZBTB24, CTPS2, TPD52L2, REXO2, TYRP1, TGFBI, TRPV5, GPRC5C, GCNT2, FKBP11,
ARAP2, ELF2, KLRK1, TTLL3, DIO2, RASGRP1, BASP1, DNAI4, GPATCH2, SIK3, SEMA3A, PF4, ATXN7, RLN2, COL21A1, ALPG, PLGRKT, ABCC10, HEATR3, RFX5, ELF5, KLF8, LGSN, RIPK2, SMC4,
CPVL, IL5RA, TRANK1, NFKBIE, RPA4, VPS37C, LY6G6C, FRK, ABL1, NR4A3, MAD2L1BP, TRIM17, DDX10, BTD, LRRC14, CFAP44, COLEC12, CD8A, ERI2, GNPTAB, ITGAM, NUP93, CYB5R1, ZHX2, INTS14,
TRIM8, MEOX1, TRIM62, FMO1, SQOR, PHF20L1, GPR6, RPS6KA5, TMEM100, HAVCR1, PDE10A, DAPK1, GALC, TULP3, TJAP1, RASSF9, HDC, ISLR, EBNA1BP2, MNS1, FECH, MGST2, GK3, ABCC2, CD1E,
DNAI7, RGS2, CAPN9, RGS1, CORIN, ZKSCAN7, THSD4, OXSR1, IDE, HOXC4, LRP2BP, TIMM22, KYNU, C1orf115, DEPDC1B, NXN, MYD88, JAK2, PDE4D, CDC45, CPA3, MAST4, POP7, OLFML2B, APOD,
CHAD, PRUNE1, LGR5, STK25, PICALM, SAXO6, BMAL1, DNM3, MX2, RABGAP1L, MCTP2, ELOVL1, OMD, TBX21, CLEC7A, PCTP, MAGED1, VAV3, STEEP1, PLA2G6, CNOT2, GNAQ, TRAPPC4, AJAP1, KPLCE,
WHRN, HEXA, PSD, CNTLN, CXCR2, NOP10, RAI14, KERA, MLH3, GALK2, TNKS2, RPS3A, ADAMTS9, TMEM254

Decreased expression (258):
SREK1IP1, PCYOX1, MYH11, ACTA2, LGMN, DNAJB5, CCDC68, PCDHGA1, DNASE1L3, RPS15, MLEC, AVPR1A, ABCA8, LLGL1, ACSM5, ELAVL2, NOX1, NHLH2, CELP, CDX1, CETP, MRPL12, DMRT1, WNT2B, TNFAIP1,
PRAMEF10, RHOBTB3, DIS3, ZNF669, GSR, BEND5, NRG1, HAND1, BFSP1, SLC8A2, C8B, RIMS3, KRT20, FABP1, CNGA1, CBL, MCC, TNFSF15, C7, GPR35, ADH1B, IVNS1ABP, CDK9, PREB, GADD45A,
FEZF2, C6, LEFTY1, ALDOB, HTATSF1, PAFAH1B1, AKAP6, NXPE4, SMCP, TNFSF18, GCGR, SHBG, NTSR1, NFASC, SLC6A1, HSD17B6, BAALC, CYP26B1, ABCA6, ADRA1D, AOC3, CWC25, ERN1, CNN1, GALNT8,
FCN3, SLC10A1, LY6G6D, SHISAL1, CALD1, DOP1B, NAT2, SPARCL1, RBMS3, MYLK, H2BC5, CARTPT, STMN2, HTR2A, DPYS, CHGA, DPF3, FERMT2, STAT2, AOC1, GNAT2, KCNC1, PIP4K2B, COLEC11, CCL24,
UPB1, CRYAA, RAP1A, UGT2B17, KCNG1, FKRP, LGALS4, CLDN5, CYP3A4, NDRG4, SERPINB10, TUBA1C, CBLN1, HPS5, ETNK2, HDAC6, RFXAP, CAMK2G, GABRA3, RGN, PCYT1A, STAT3, ABCA11P, ADH1C, GPA33,
TFCP2L1, ZFP36, MSH6, SASH3, KDM8, KCNJ9, DDX25, RND2, CHST3, TUBB2A, PDPR, KCTD20, SNCB, CHIT1, ATP8B2, TARS2, ADH1A, FCER2, ICOSLG, TAOK2, TNNI3K, LHX6, ETFB, GPI, GLG1,
CSNK2A2, SARDH, KNG1, PLEKHO1, THRAP3, MEGF8, DNASE1, PAK6, PLG, DDX51, AOX1, GREM2, RALYL, SNN, NENF, MUC2, TUFM, ATP1A1, NRXN3, FOXK2, FRMD8, OR10C1, NCOA3, KDM1A, SPTBN1,
TET3, CYP1A2, WDR1, MPPED1, RPS13, CA7, EIF3I, KCNQ1, ASS1, ACYP2, CES1, ZFR2, C9, ICAM3, COX7A1, TAGLN, PPFIA4, GABRA1, AFM, NEUROD1, SSBP3, COL4A1, CPSF4, KRT12, CRP,
IL36G, NIP7, PCCA, RAB33A, MPO, ITGA1, KCNK3, WLS, DBH, NTF3, RGS5, KCNJ14, BHMT2, MAB21L2, ASTN2, SZRD1, SORT1, BUB1, HADHB, CSF2, SULT2A1, TCEA2, NACC2, CLEC4M, CYP4F2,
SNX7, LIMD1, DNAH2, ASPA, GUCY2C, STEAP3, KALRN, MAPRE3, MGP, SMG1, NDP, AGT, CYP11B1, ANGPTL3, ZNF286A, IMMT, ABTB2, CHMP1B, SNX17, HPD, HAMP, PLA2G2D, CAND2, MAP7D3, NEUROD2,
OR2H1, SERPINF1, EIF2S3, ZNF702P, CEACAM21, ADCY3, ADORA2B, EIF4G1
